Organism: Homo sapiens
Source: Harmonizome dataset LINCS L1000 CMAP Signatures of Differentially Expressed Genes for Small Molecules
Set type: small molecule perturbation
Association: gene-small molecule associations by differential expression of gene following small molecule perturbation
Measurement: gene expression by L1000 assay

Increased expression (37):
- 1060P11.3
- AGT (angiotensinogen)
- C14orf132 (chromosome 14 open reading frame 132)
- CFB (complement factor B)
- COBLL1 (cordon-bleu WH2 repeat protein like 1)
- CYP3A5 (cytochrome P450 family 3 subfamily A member 5)
- DKFZP586I1420 (uncharacterized protein DKFZp586I1420)
- EDNRB (endothelin receptor type B)
- ERBB4 (erb-b2 receptor tyrosine kinase 4)
- FOXA2 (forkhead box A2)
- GAS2 (growth arrest specific 2)
- GPX3 (glutathione peroxidase 3)
- HMGCS1 (3-hydroxy-3-methylglutaryl-CoA synthase 1)
- KIAA0485
- MATN2 (matrilin 2)
- NSDHL (NAD(P) dependent 3-beta-hydroxysteroid dehydrogenase NSDHL)
- OBSL1 (obscurin like cytoskeletal adaptor 1)
- OXTR (oxytocin receptor)
- PAPSS2 (3'-phosphoadenosine 5'-phosphosulfate synthase 2)
- PLXNB2 (plexin B2)
- PRUNE2 (prune homolog 2 with BCH domain)
- PXDN (peroxidasin)
- REEP1 (receptor accessory protein 1)
- RUBCNL (rubicon like autophagy enhancer)
- SCRG1 (stimulator of chondrogenesis 1)
- SEMA6A (semaphorin 6A)
- SERPINA5 (serpin family A member 5)
- SLC24A3 (solute carrier family 24 member 3)
- SLC26A2 (solute carrier family 26 member 2)
- SOX11 (SRY-box transcription factor 11)
- SPON1 (spondin 1)
- SRC (SRC proto-oncogene, non-receptor tyrosine kinase)
- UCP2 (uncoupling protein 2)
- USP6NL (USP6 N-terminal like)
- ZBTB20 (zinc finger and BTB domain containing 20)
- ZDHHC11 (zDHHC palmitoyltransferase 11)
- ZIC1 (Zic family zinc finger 1)

Decreased expression (56):
- ADM (adrenomedullin)
- ADORA2B (adenosine A2b receptor)
- BIK (BCL2 interacting killer)
- CCN1 (cellular communication network factor 1)
- CD24 (CD24 molecule)
- CD9 (CD9 molecule)
- CDC42 (cell division cycle 42)
- CHIC2 (cysteine rich hydrophobic domain 2)
- CHSY1 (chondroitin sulfate synthase 1)
- CLEC11A (C-type lectin domain containing 11A)
- CRK (CRK proto-oncogene, adaptor protein)
- CXCL14 (C-X-C motif chemokine ligand 14)
- CXCL8 (C-X-C motif chemokine ligand 8)
- DUSP6 (dual specificity phosphatase 6)
- EFEMP1 (EGF-like fibulin extracellular matrix protein 1)
- EFNB2 (ephrin B2)
- ENC1 (ectodermal-neural cortex 1)
- EPCAM (epithelial cell adhesion molecule)
- ERG (ETS transcription factor ERG)
- FOSL1 (FOS like 1, AP-1 transcription factor subunit)
- GSTM3 (glutathione S-transferase mu 3)
- ICAM1 (intercellular adhesion molecule 1)
- ID1 (inhibitor of DNA binding 1)
- ID3 (inhibitor of DNA binding 3)
- IER2 (immediate early response 2)
- IER3 (immediate early response 3)
- IGHD (immunoglobulin heavy constant delta)
- IGHM (immunoglobulin heavy constant mu)
- IGKC (immunoglobulin kappa constant)
- IGKV1-5 (immunoglobulin kappa variable 1-5)
- IGKV4-1 (immunoglobulin kappa variable 4-1)
- IGL (immunoglobulin lambda locus)
- IGLJ3 (immunoglobulin lambda joining 3)
- IGLL3P (immunoglobulin lambda like polypeptide 3, pseudogene)
- IL7R (interleukin 7 receptor)
- ITGA6 (integrin subunit alpha 6)
- JAM3 (junctional adhesion molecule 3)
- KRT19 (keratin 19)
- LCN2 (lipocalin 2)
- LYZ (lysozyme)
- MAFF (MAF bZIP transcription factor F)
- MEX3C (mex-3 RNA binding family member C)
- MGAM (maltase-glucoamylase)
- MMD (monocyte to macrophage differentiation associated)
- OAT (ornithine aminotransferase)
- PALLD (palladin, cytoskeletal associated protein)
- PLS3 (plastin 3)
- RCAN1 (regulator of calcineurin 1)
- RGCC (regulator of cell cycle)
- S100A2 (S100 calcium binding protein A2)
- SERPINE1 (serpin family E member 1)
- SFN (stratifin)
- SFRP1 (secreted frizzled related protein 1)
- SLC2A3 (solute carrier family 2 member 3)
- TACSTD2 (tumor associated calcium signal transducer 2)
- ZNF586 (zinc finger protein 586)

Gene set: BRD-K92981876_-666_HEPG2_6.0_h_10.0_um
